Set: BRD-A43135847
Species: Homo sapiens
Database: Harmonizome dataset LINCS L1000 CMAP Chemical Perturbation Consensus Signatures
Set type: small molecule perturbation
Association: gene-small molecule associations by differential expression of gene following small molecule perturbation
Measurement: gene expression by L1000 assay

Increased expression (251):
RELB, SLC11A2, LGALS8, EGOT, THSD4, FASLG, FBRS, NKG7, ANKRD49, SLC22A11, PANX1, NUDT7, IL32, SLC17A1, TRPM3, ACSS3, PIK3C2B, HSPA12A, CD8A, PART1, TIMM22, XCL1, SCO2, TNFSF10, PDE4D,
TMEM35A, GZMK, KCNAB1, TNFAIP2, MINDY1, CXCL10, CD160, SEC14L5, PMFBP1, PLK2, CDH6, NFKB1, LRP2, GNLY, SLC7A9, MORF4L2, P2RY6, KCNMB2, GZMH, TAF5, TAS2R16, IL1RAPL1, GALNT6, MYRIP, KCND3,
CD247, NFKB2, PPEF1, OLFML2A, PECR, SLC22A2, UNC93A, AMACR, CST4, TRAF2, PPP4R2, HSD3B1, H2AZ1, CFB, NR5A1, TRPV1, APBA3, KIF20B, SCGB1D2, NECTIN3, GPATCH2, UBE3A, KCNMB3, MAP2K4, CYP7A1,
ESR1, KAT7, LDB2, PIP, CCL5, OXSR1, COL21A1, FCGR3B, ZHX2, WNT10B, WT1-AS, ELF2, XCR1, HMGB1, TTPA, MS4A2, RBM39, BCL3, FZD4, GPRASP1, DPP4, MPZ, TNK1, LPAR4, BBOX1,
SLC16A2, UGT2A3, TSKU, IRF1, SLC22A13, OR6A2, STARD13, G6PC2, H2BC14, GLYAT, SORL1, GZMA, RPH3A, VCAM1, IL2RB, ARID5A, CSF2RB, CRTC3, PRF1, ADH6, CLEC1A, KBTBD4, PPP2CA, DNM1, MC5R,
POLR3B, MBNL3, LAG3, TAS2R9, CDH4, FXN, MIA2, RNF220, BPY2, MINDY3, DALRD3, PDZK1IP1, SAR1A, CER1, SPEN, MCM6, JPH3, RNGTT, TOMM70, LSM14A, SLC24A2, RAB33B, TRIM29, POLRMT, SLC6A12,
NALF1, SLC13A1, GALC, C1orf115, ANGEL2, GRPR, RAPGEF5, MRPS30, SIGLEC6, NACA4P, CILP, PTK2, POLD3, IGHMBP2, URB2, ABCC2, THPO, CHRNA1, OR1G1, IRF2BP1, RBPMS, PRDM14, PPBPP2, EIF4G2, FEN1,
HOXC11, RBFOX2, ETV7, IGF2BP1, PIAS4, PLEKHG3, VPS37C, DDC, MSH4, OR10H3, PGAP4, RAI2, MICU1, CLK4, DSC1, YAP1, KRT38, FGF13, NIBAN1, SEMA3F, RPS6KC1, RIC8B, SSX7, HTN1, PPP2R2B,
LUC7L3, RNF19B, SYN3, BCAT2, ACE2, GPR65, YJU2, AKAP8, MYH8, P4HTM, VWA1, ACP6, PTPRT, ANXA9, PAX8, OGN, HUNK, MAP2K5, ZNF254, ART4, KL, SNHG3, MYOG, IFIT2, IL1RAPL2,
ZNF571, MED17, CYSLTR2, SLC2A3, CDKL1, HOXD1, SCN2B, IFNA21, GBA3, SAP30L, TMEM176A, CPB1, PARP2, TRPV5, ASPA, KIF11, EGLN2, UBE2C, SULT1C2, PARP8, CLDN6, F10, ACADL, DDX17, RIGI,
TLK2

Decreased expression (199):
USP14 MDH2 TMBIM1 SCARB1 EPS8 POLDIP2 DECR1 TBL2 ZDHHC13 TFF1 NT5C2 ZKSCAN1 ZNF778 POLR2J CCR6 RETSAT ZBTB16 RNF141 DCAF7 ENOSF1 SGK2 ARF5 LOX WASF2 ROPN1B
HPS5 CHCHD2 FKBP5 PACRG IFT56 SRI MAOA ZHX3 TGDS PHKG2 CAT PLCB2 CAMK1D RAB11FIP1 RER1 GATAD1 ZNHIT1 CD52 IL3RA TMEM134 KLHL27 SLC9D1 GALE PMS2P3 PDE9A
ATP4A MYCBP RND2 MUC2 HTATIP2 CD180 PSMG1 INPP1 BUD23 SAP30 ASPH UBE2G2 PPP1CA OSBPL11 ULBP2 FUT2 LRCH4 MLF1 RAB5IF TSC22D3 IL10RB ARPC1B ORMDL2 POLD2 SPA17
ETFB SPACA9 LRP4 GOLGA7 GMCL1 GPR35 ALOX15 TALDO1 STX12 YBX3 MLXIP ACTA2 CDK5 SCMH1 COL4A3 FCER2 BLTP2 GOLM1 RGS20 ULBP1 GAA MPST SLC30A9 SLC35E3 POM121L9P
P4HA2 TMEM50B VPREB3 YIF1A LCMT1 RASA4 DNASE1L1 NR2E1 CLASRP CNKSR1 PLA2G10 CALU IFT57 DEF8 NCBP2 HMGCL HOXB9 KAT6A RNFT1 ZFYVE21 TMSB15A CAPZA2 HDHD5 EIF2B2 TMT1A
NAXD SCRG1 PDIA4 SDC2 FAM149A RIDA PPP1R17 CD209 GTF2H5 AP1B1 VAPB AREG HSBP1 ALX1 FUCA1 UBXN7 MALL ERO1A DDT PEX7 PER1 UST DOP1B PSMA7 BCL2L11
ASIC4 DNTT NDUFC1 PHYH CCND3 GOLGA2 CR2 KDSR TBC1D5 CFD FCMR MUC5AC CSPG5 HADHA DTNA MAVS TGM5 MARCO TRAPPC6A CBFA2T3 TCEA2 MUC13 RPL28 GINS4 KRT20
CIAO2B HDAC3 CARS1 PDE6D DLX5 CYTH2 TNPO3 PKD1 PLP2 MAD2L1BP PHACTR4 TWF2 LPCAT3 MXD1 RNF170 TRIM31 SLC67A1 TM2D1 ARHGAP4 SEC23IP MXI1 SRPX WIF1 TMEM248
